Sildenafil-90 uM in DMSO-Rat-Primary rat hepatocytes-1d
Rattus norvegicus, Enrichr library DrugMatrix

Set type: genes differentially expressed in rat or human cells and tissues after a compound
Resource: https://ntp.niehs.nih.gov/drugmatrix/

Up-regulated or higher (377):
Abcf1, Abhd17c, Acaa1b, Acsl4, Acta1, Acta2, Adh1c, Adm, Adprs, Alb, Ankrd13c, Anxa5, Ap1ar, Ap2m1, Apcs, Apoa1, Apoa2, Apoa5, Arfrp1, Arih1, Arl2bp, Arl8b, Atf3, Atg101, Atp1b3,
Atp5f1d, Atp5mc2, Atp5pb, Atp5po, Atp6ap2, Atp6v0b, Atp6v1c1, Atp6v1f, Atp6v1h, Azgp1, Bax, Bckdhb, Bex3, Bri3, Btf3, Btg3, Bzw1, C1qbp, Ca3, Cad, Calm2, Carhsp1, Casp4, Cav1, Cavin3,
Ccdc17, Ccdc43, Ccl2, Ccn2, Ccng1, Cd14, Cd63, Cdc42, Cdc50a, Cdh17, Cdipt, Ciapin1, Cib1, Cisd1, Cisd3, Clns1a, Clu, Cnn2, Cnn3, Cnppd1, Coa5, Col4a1, Col4a5, Commd8, Cox14,
Cox5a, Cox7a2l, Cox7b, Cr1l, Creld2, Csgalnact2, Cstb, Ctsd, Ctsl, Cuta, Cxcl1, Cyb5b, Cycs, Cyp51, Ddx39a, Ddx50, Degs1, Dennd5a, Dlat, Dnttip2, Dot1l, Dpm2, Dpp7, Dsp, Dstn,
Dynll1, Echdc2, Eef1b2, Egln1, Eif2s1, Eif2s2, Eif3g, Eif4e2, Eif4ebp1, Eif5, Epcam, Ephx2, Esam, Etf1, Exosc4, Fads3, Fam120a, Fam216a, Fam98a, Fasn, Fat1, Fbxl5, Fbxo6, Fermt2, Fetub,
Fez2, Fhl2, Fkbp1a, Fnbp4, Gadd45a, Gars1, Gfer, Gipc1, Glmp, Gpm6a, Gpnmb, Gpx2, Grn, Grpel1, Gspt1, Gsta2, Gstp1, Gtpbp2, Guk1, Gusb, Hadhb, Hbs1l, Herpud1, Higd2a, Hmox1,
Hprt1, Hspa5, Hspb8, Hspe1, Hypk, Ifrd1, Itgb1bp1, Itih3, Itm2c, Itpa, Jagn1, Jtb, Kansl2, Kcna2, Kdelr2, Klc1, Pnp, Kmt5c, Lamtor1, Laptm4b, Ldha, Lgals3, Lmbrd1, LOC120101643, Lrrc42,
Lsm5, Lypla2, Macroh2a1, Maml3, Manf, Map2k1, Mapk6, Mat2b, Mdh2, Mgat4b, Mgmt, Mrpl17, Mrpl28, Mrpl53, Mrps18b, Mrps30, Mrps7, Msmo1, Mtarc2, Mvd, Myh9, Ndel1, Ndrg1, Ndufaf8, Ndufb11,
Ndufb8, Nedd8, Nek9, Nifk, Ninj1, Nipsnap1, Nme1, Nme2, Npc2, Npm1, Nqo1, Nr0b2, Nsmce1, Nsun2, Ntmt1, Nupr1, Orm1, Osbp, Osbpl9, Ostf1, Ovca2, P4hb, Pacc1, Papss2, Pawr,
Pdia4, Pdrg1, Pfdn1, Pfdn5, Pgam1, Pgap6, Pgk1, Pigu, Pitpnb, Pkp2, Plaat3, Plat, Plekhb2, Plin3, Pmm2, Pmvk, Polr1h, Polr2g, Ppa1, Ppif, Ppp2r1b, Prdx1, Prdx2, Prps1, Psat1,
Psma2, Psma5, Psma6, Psmb2, Psmc1, Psmc5, Psmd2, Psmd6, Psme3, Psmg1, Pttg1ip, Puf60, Pum3, Rab11b, Rab11fip5, Rab5if, Rack1, Rad23b, Ran, Rbis, Rbm10, Rbm8a, Rbpms, Rbpms2, Reep6,
RGD1561181, RGD1565157, Rheb, Rmi1, Rnasek, Rnh1, Rnps1, Rpl10, Rpl12, Rpl21, Rpl29, Rpl32, Rps10, Rps11, Rps17, Rps3a, Rps5, Rps8, Rraga, Rrp7a, S100a10, S100a16, Sars1, Sc5d, Scp2,
Sdf2l1, Sec11a, Sec11c, Serpina10, Shmt2, Sigmar1, Skap2, Skic8, Slc19a1, Slc25a3, Slc31a2, Slc38a2, Slc3a2, Smim7, Sms, Snapin, Snrnp27, Snrpel1, Spns1, Sqor, Ssr2, Stbd1, Stip1, Stk10, Stmp1,
Sub1, Tagln, Taldo1, Tbca, Tceal9, Tecpr1, Tes, Timcc, Timm10, Timm23, Timm8a1, Tmbim6, Tmed10, Tmed2, Tmem147, Tmem222, Tmem254, Tmem43, Tmem50a, Tmem97, Tmem9b, Tnfrsf12a, Tpd52l2, Tprg1l, Tpt1,
Trir, Trnt1, Tsc22d1, Ttc1, Tuba1b, Tubb4b, Txndc12, Uap1l1, Ube2f, Ube2j2, Ufsp2, UGT1A6, Unc50, Uqcc2, Urod, Use1, Usp14, Vdac2, Vkorc1, Vps29, Wdr36, Xpo7, Xylb, Ybx3, Yipf5,
Yrdc, Zfp36l1

Down-regulated or lower (223):
A2m, Abcc1, Acadl, Acadm, Acadvl, Adora1, Adora3, Adtrp, Ahcy, Ak3, Akr7a3, Alcam, Aldh3a2, Anp32a, Apoc1, Apoe, Arap1, Arf4, Arhgef7, Arl6ip5, Armc10, Atp5f1a, Baat, Brox, Bsg,
Btbd2, C13h1orf115, C17h6orf62-ps1, C3, C9, Ccni, Cdh1, Cfi, Churc1, Cideb, Ckap5, Cnp, Col18a1, Col5a3, Comt, Copb2, Cops6, Cp, Cpb2, Cpd, Cpne3, Creg1, Csde1, Cxxc5, Cyp1a2,
Cyp2c22, Cyp2c6, Dcakd, Ddi2, Ddx24, Ddx6, Dis3l, Dnpep, Dus1l, Dusp3, Eif3a, Eif3h, Enpp3, Ephx1, Esd, F10, F5, Farsb, Fth1, Gask1b, Gc, Gda, Gldc, Glod5, Glul,
Glyatl2, Grhpr, Gstt3, Gypc, Hao2, Havcr1, Hectd1, Hmga2, Hmgn1, Hnrnpm, Hp, Hrg, Hspa8, Insig2, Irf7, Itih4, Kdelr1, Kdm5b, Khk, Klf6, Lamp2, Lamtor2, Lcn2, Ldhal1, LOC100910973,
Lsr, Lurap1l, Map3k12, Mbd3, Mgat3, Mgst1, Mif, Mpnd, Mpp1, Mrpl16, Mtdh, Mterf4, Mxd4, Myadm, Nap1l4, Nf1, Nfe2l2, Nfib, Nipsnap3a, Nlgn2, Nrep, Nt5e, Nudt21, P2rx7, Pabir1,
Pah, Palm2akap2, Park7, Pbld1, Pcbp1, Pccb, Pgrmc1, Pigr, Pkdcc, Plbd2, Plg, Plpp3, Poglut1, Pon1, Popdc2, Ppfibp1, Ppp3ca, Prelid1, Psma4, Psmb10, Psmb3, Psmb7, Psmc2, Psme1, Psme2,
Psme4, Ptgr1, Ptpn21, Pyroxd2, Rarres2, Rbbp7, Rbp1, Resf1, RGD1564906, Rhoc, Rnase4, Rnf10, Rpl23, Rpl6, Rps15, Rps20, Sdhd, Selenbp1, Selenof, Selenop, Selenow, Serpina3c, Serpina3n, Serping1, Sert1,
Sft2d2, Slc22a18, Slc38a4, Slc40a1, Slc4a4, Smpd1, Snw1, Sod2, Sorbs2, Sox4, Spp2, Sptbn1, Srd5a1, Srm, Srrm2, Srsf11, Srsf5, Stk38, Stx4, Tacr1, Tagln2, Tars1, Tcea3, Tcp1, Tjp2,
Tm4sf4, Tmed9, Tmem128, Tmem176a, Tmem205, Tmod3, Tsc22d4, Tsen34, Tubb5, Txn1, Ube2e2, Ube2g2, Ubl3, Ugdh, Urah, Vmp1, Vps51, Vtn, Wbp1l, Wdr1, Ybx1, Ywhah, Znrf1
